Organism: Homo sapiens
Source: Harmonizome dataset GEO Signatures of Differentially Expressed Genes for Viral Infections
Set type: virus perturbation
Association: gene-virus associations by differential expression of gene following viral infection
Measurement: gene expression by microarray

Increased expression (300):
BMS1, DTX2, MED7, TBR1, METAP2, MAEA, MTA3, TSHR, MKI67, PAFAH1B3, MS4A1, POMT1, SCUBE3, IQUB, MBD3, BRIP1, GBP6, AUP1, NRIP3, SERPINH1, SLC29A4, SERPINB1, LASP1, CDK5R2, BORA,
SGIP1, PPIE, SRPX2, HIVEP2, NFE2, PCDHB6, SOX18, CARMIL1, NSG2, KDM3A, MAT2B, PPAN, PEX14, BLM, CXCL17, CPLANE2, ADAMTS9, MITF, RSAD2, ZBTB24, PSTPIP1, SRMS, SOAT2, SIK2, IL4,
NCAN, FBXO48, ANKS3, CSTF2T, EPCAM, CLASRP, SNRPE, CENPW, ZSCAN20, NFATC1, HERC6, DNAJB4, KPNB1, HSD17B12, TCN1, ZNF615, STK11IP, KIAA0586, CNTLN, LUM, DYSF, MFAP5, OSBPL5, FAM223B, TEP1,
ZFP64, FAM199X, NSUN4, GAST, TOX3, ANKFY1, DIDO1, ATP6V1A, ACAA1, SCRN3, ELOA, NPY6RP, MARCHF2, SLC25A22, CCR7, TYW3, RAB5C, VSIG8, NQO1, RAMP1, SLC41A3, RFLNA, GIP, ALKBH1, PPP1R9B,
SCGB3A1, MTRF1L, MOSPD2, C5, PCDH1, MYL1, CPSF7, NCKAP1L, LOX, TBX1, RBP4, ABCB1, SLC18A2, RASSF7, VRK2, SPECC1, COA5, TSPY1, ENPP7, CELF4, TAFAZZIN, PDZK1IP1, MAFK, KRT77, ZNF37A,
APOO, DSCC1, NFU1, OTUD3, PGLYRP4, ZNF524, IL13RA2, TCTN3, UBE2A, PPP1R21, RPH3AL, WFDC5, EFCAB11, XTBD1, GPNMB, MPP7, RIN3, SLC44A3, PLD2, SAMSN1, CPT1C, SRCAP, YY1, SAMD15, BMS1P1,
GPR180, DIPK1A, MED22, PROM2, ANKRD24, GPR75, CORO1A, CCDC47, TSTD1, CUTC, NPTX2, LOC202181, CEP76, CDK10, GRHPR, EIF2AK4, COL6A2, YTHDC1, RPUSD2, TNS3, CAVIN2, CENPF, NCAPG2, DERA, CNOT1,
DNAJB5, ARHGEF40, GEM, CACNA1B, DPYS, DCUN1D1, APLN, CA5B, SGMS1, KLC2, SLC35D4, MYCBP, GALNT10, LIN7B, SEMA4C, OR8H2, MRPL42, SIGLEC10, RBP7, RAB9B, PRELID3A, TMEM140, TSPYL1, SLC9A8, ACAT1,
SPMIP5, KLRK1, AGBL4, PLEKHA1, STRBP, STATH, GADD45A, IGFN1, PPIG, CKMT2, DNAH2, MYO15A, NCOA5, LOC440934, LRRC2, EZR, ARSI, C5orf58, OR2B6, LPAR3, FKBP15, TOR3A, VAV3, HLA-DRB3, TTC34,
SSX2, ZWINT, TIMP1, UGCG, CHAF1A, LOC286071, HPSE, PARM1, NOB1, NPDC1, PAX1, FITM2, GSTM2P1, BAHCC1, ESPL1, HIKESHI, ZFP3, MPDU1, CHPF, ANKRD26, ICAM5, UCP2, PRRC1, FCGBP, SF3B4,
PKHD1L1, H3C7, PURB, LOC100129831, MLF2, COL4A3, OSBPL1A, SIM2, TYK2, BLOC1S2, ZNF599, SIRT2, SAMD11, FZD5, H2AC12, BRSK2, CITED4, FEM1A, TLNRD1, SETD1B, GLS, TXNDC12, YARS2, TRMT61A, CLEC12A,
ING4, FLJ11292, GEMIN6, LGALS3, MTR, SLC26A10P, PAQR8, CLIP1, MACIR, SERPINB2, KPLCE, IGLL1, NXPH1, RORC, PRP4K, FLT3, EPRS1, CST7, CYP27A1, TOP2A, ACO1, REXO2, TRIM25, MRPS17, SNHG1

Decreased expression (300):
MMP13, DAGLA, VAMP3, TRIM59, GCAT, FANCB, OR1G1, GEMIN8, ZNF536, ITPRIPL2, TMEM204, TTC28, FMO5, TMEM39B, RECQL, CNGA1, KLC1, ACP6, NISCH, EML3, PDZD2, SLCO1B3, TMEM185B, LRP6, SLC13A2,
PCM1, CLEC14A, HOXD11, OPN1LW, FUT7, CEP128, STAT4, ASGR2, CFAP47, RPS20, IK, STX7, BBOF1, RPLP2, WDR77, FABP4, SH2D5, TAMM41, PSMB7, PPP1R35, FAM153A, H2AZ1, ANKRD40, TFPI2, LRRIQ1,
AP4S1, PAK4, ETF1, ZNHIT2, ZNF365, GRM4, PIK3CA, TMEM178A, PPP1R13L, KRT20, WDR38, ACAT2, PPM1J, MYOM1, PRR18, ZNF839, H4C3, IL13, NPAS4, GBE1, SELENON, CSDE1, UBN1, PRPSAP1, ATP6V0E2,
CD101, PFN3, PTGR3, F13A1, DCAF6, LIX1L, ZNF174, DIS3L, EEA1, KIAA0040, EMX2OS, BEGAIN, SNORD116@, OSGEPL1, PPP2R2C, RCN3, LIN52, PRKCE, UBQLN2, AIF1, NEU2, CEL, UBA7, FOLR2, PEA15,
NHLRC2, CCDC126, C8B, BTNL9, SRGAP2, IRF9, ZFP36L2, GAL3ST2, SGSH, LOC100507053, TFAP2D, ADM2, FBXO42, GPR101, PSPN, CFAP210, C1GALT1C1, TEAD2, SOWAHA, DAPK1, SERPIND1, SLC66A1, BPTF, PHKG1, HSD17B2,
TLE2, RSU1, RDH8, MRPL34, ALKBH3, NAALADL1, GCK, ZNF343, SLC25A18, ADPRM, UNC45B, TDRKH, MRPL41, ZNF681, TRIM50, RAB43, ATAD1, UBE2L3, LYSMD3, PRSS46P, PLEKHO1, HOMER3, KLF4, ISG15, MIA2,
PRKCB, AGTR2, PON2, CXCR2, SYNE2, TBC1D30, PCSK5, STK32A, MACF1, STAP1, MRPL45, ATP5F1C, MSH2, NCAPG, SFT2D1, TAB2, ZNF768, CLIP2, C17orf58, OR5D16, RNF151, KLHL12, HCFC1R1, CCP110, KRTAP11-1,
IRAK1BP1, OR5H2, FAF1, ZFP14, OR13J1, GTF2E1, TENM4, PDE4DIP, SCN3A, EDAR, CNEP1R1, ID3, POU2F1, MFHAS1, NIBAN1, CDPF1, ZNF726, TFDP2, RASAL2, NPTX1, SLC17A2, CRYAB, LINC00307, GLCCI1, MAML2,
SLC5A1, FTH1, NUPR1, CCDC138, EVI2A, FNBP1L, CST11, ECI2, MIR23AHG, NOSTRIN, SUMF2, CFAP126, RASGEF1B, ARL2BP, PRPF40A, INTS3, EIF5A, FARS2, ARFGAP3, SH3D19, SNAPC4, PHLDB2, PLEK2, MUM1, CUL9,
ENDOU, FZD8, VNN2, KBTBD6, TBC1D9B, BTBD6, SLC23A2, MARCHF5, AFG2B, IL36RN, NALCN, EPPIN, BUD13, CRTAM, KIAA0408, RIC3, ZBTB26, PAPSS2, MC3R, TIAM1, GPR19, FBL, ADAMTSL5, BET1L, ZDHHC5,
ARGLU1, FAM161A, NANOS1, RWDD4, RAB34, MN1, LOC285819, MRPL28, RIMBP2, IREB2, LRRTM3, ELF2, KIF13A, DYNC2H1, CTH, CFAP57, LRRIQ4, KRT33B, RGS5, RBM26, ANKAR, CDC27, CEMIP2, UIMC1, EIF4G3,
RPS5, ALAD, DAAM2, ZFYVE19, MIR646HG, TMEM26, PYGL, PABIR2, PNLIPRP2, TCEAL6, ZXDC, IRX1, APRG1, COMMD5, INO80C, NFKBIL1, OR10X1, HS6ST3, KRT33A, HDLBP, MAP2K4, PPP2R2D, BMPR2, PDHX, CXADR

Gene list: SARS-CoV MA15_Day4-PFU-10^3_None_GSE33266
Study: GSE33266
Link: http://www.ncbi.nlm.nih.gov/geo/query/acc.cgi?acc=GSE33266
